proguanil
Homo sapiens, Harmonizome dataset LINCS L1000 CMAP Chemical Perturbation Consensus Signatures

Set type: small molecule perturbation
Association: gene-small molecule associations by differential expression of gene following small molecule perturbation
Measurement: gene expression by L1000 assay

Increased expression (1):
- GAPDH (glyceraldehyde-3-phosphate dehydrogenase)
